Set: Saquinavir-1500 mg/kg in CMC-Rat-Kidney-3d
Species: Rattus norvegicus
Database: Enrichr library DrugMatrix
Set type: genes differentially expressed in rat or human cells and tissues after a compound
Resource: https://ntp.niehs.nih.gov/drugmatrix/

Up-regulated or higher (287):
Abcb6, Abcf1, Acadl, Acads, Acadvl, Adam15, Add3, Adora3, Adra1b, Akr7a3, Alad, Amfr, Anapc11, Anpep, Araf, Arpc1a, Asic3, Aspg, Atp13a1, Atp1b1, Atp2b1, Atp5mc3, Atp5mf, Atp6v0b, Babam2,
Bach1, Banf1, Bmpr2, Bsnd, Btbd2, Bud31, C18h18orf32, C7h8orf82, Ca2, Calml4, Camk2n1, Cavin3, Cd74, Cdc50a, Chst10, Churc1, Cisd2, Clcc1, Cldn3, Cmc1, Cnppd1, Cog2, Col6a3, Cops4, Cops9,
Cotl1, Cox14, Cox19, Cox7b, Cryz, Ctsl, Dapk1, Ddx24, Diaph1, Dnajc15, Dph3, Dus1l, Dync1li2, Eef1b2, Eef2, Eif2s1, Eif2s2, Eif3g, Eif3h, Eif4a1, Eif5, Emc2, Emc3, Ephx2, Eps8,
Erp29, Esd, Etfb, Etnk1, Ezr, Fahd2a, Fam20c, Fbxo9, Fbxw5, Fhl1, Fkbp5, Flna, Folr1, Furin, Gbe1, Gc, Gda, Ggh, Glod5, Gng13, Gramd1b, Grk2, Gss, Gsta2, Gsta3,
Gstp1, Gstt3, Haao, Hddc2, HIST1H4B, Hmga2, Hopx, Hspe1, Ibsp, Inhbe, Inmt, Ip6k1, Isg20l1, Itpa, Ivd, Jagn1, Kcna2, Kcnt1, Klf9, Kmt2b, Krt7, Lamp1, Laptm4b, Ldhd, LOC100125365,
LOC302085, Mag, Man2c1, Map2k5, Mbd3, Med1, Med25, Mfge8, Mgat3, Micos10, Mif, Mmp14, Mpp1, Mrpl27, Mrpl30, Mrpl41, Mrpl43, Mrpl45, Mrps24, Mrps35, Msrb1, Mtdh, Mterf4, Nat8f3, Naxe,
Ncbp1, Ndufa10l1, Ndufa3, Ndufa5, Ndufb11, Ndufb2, Ndufb5, Ndufb7, Ndufb8, Nlgn2, Nomo1, Nop53, Npc2, Nptxr, Nsa2, Ntmt1, Nudt16l1, Odc1, Osgin1, Pabir1, Park7, Pcbp4, Pebp1, Pecr, Pfdn1,
Phpt1, Pitpnb, Pkig, Pklr, Pmpca, Pnpla2, Podxl, Polr2i, Popdc2, Ppcs, Ppfia4, Ppp1ca, Prelid1, Prph, Prr5, Psma6, Psmc2, Psmc4, Psmd3, Psmd4, Psme1, Pth2r, PTHR1, Pts, Puf60,
Rab17, Rabl6, Rarres2, Rbbp7, Rbis, Rbpms2, Retsat, RGD1561181, RGD1563521, RGD1564906, Rhcg, Rhoc, Rnf7, Rpl12, Rpl32, Rpl39, Rps11, Rps15, Rps17, Rps19, Rps20, Rps8, Sar1b, Sars1, Sat2,
Scnm1, Sdf4, Selenoh, Sert1, Sertad1, Slc19a1, Slc22a12, Slc22a2, Slc25a33, Slc25a4, Slc6a18, Slc7a12, Smad5, Snx5, Son, Sparc, Src, St3gal6, Stard10, Stmn1, Sult1a1, Dst, Sumo3, Tacr1, Tbca,
Tcp1, Tff3, Tgm2, Timm13, Timm17a, Timm8a1, Tln1, Tmem252, Tmem256, Tns1, Tob2, Tpm2, Trak1, Trappc2l, Tsc22d1, Tsc22d4, Tsku, Tst, Tubb4b, Txn1, Ube2b, Ubl3, Ubl4a, UGT1A6, Uqcc2,
Uqcrh, Urod, Usp2, Uxt, Vps51, Washc3, Wbp1l, Wdfy1, Wfdc2, Xylb, Zeb1, Zfp219

Down-regulated or lower (313):
Abhd14b, Acaa2, Acadm, Acox1, Acsm2, Acta2, Acy1, Adi1, Adss2, Auh, Agxt2, Ahcy, Ak3, Akr1b1, Amacr, Ankrd10, Ankrd13c, Anp32e, Anxa1, Anxa5, Apcs, Apoe, Arf4, Arl6, Arl8b,
Aspa, Atp1b3, Atp5f1a, Atp5f1c, Atp5f1d, Atp5mc1, Atp5mc2, Atp5pb, Atp5po, Atp6ap2, Atp6v1f, Bckdhb, Bckdk, Bkgd, Bri3, Bsg, Btf3, C10h5orf15, C1h11orf58, C1qbp, Calb1, Calm3, Canx, Cbr4, Ccdc47,
Ccn2, Ccni, Cd63, Cdc42, Cdo1, Ces1c, Cfl1, Chpt1, Cltc, Cltrn, Cmbl, Coa5, Col4a1, Comt, Copb2, Cox5a, Cpeb4, Cpq, Crtap, Cryab, Crym, Cs, Cstb, Ctbp1, Cth,
Ctsc, Ctsd, Ctsh, Cubn, Cxcl12, Cycs, Cyp2e1, Cyp4a8, Dao, Dcxr, Decr1, Degs1, Dek, Depp1, Dhtkd1, Dmgdh, Dnaaf9, Dnaja2, Dock8, Dpp4, Dpp7, Dram2, Dstn, Dusp7, Echs1,
Eci3, Egf, Emc10, Enpep, Epcam, Ethe1, Fads1, Fbln5, Fbp1, Fbxl5, Fbxw11, Fh, Fmo1, Fmo3, Fndc3a, Fth1, G0s2, G6pc1, Galnt11, Gatm, Gclc, Gclm, Gdi2, Gfm1, Gpx3,
Gspt1, Gsr, Hadh, Hadhb, Hao2, Herpud1, Hibadh, Hipk1, Hmgb1, Hnmt, Hoga1, Hp1bp3, Hsd11b2, Hspa8, Iah1, Idh3g, Igfbp5, Immt, Itgb1, Itm2c, Ivns1abp, Kank1, Kat2b, Kdelr2, Kiaa1191,
Klc1, Pnp, Lage3, Lamp2, Lamtor2, Ldha, Ldhal1, Ldhb, LOC100910973, Lrp2, Lyz2, Maf, Mal2, Map4k3, Marchf6, Mccc1, Mdh2, Mgst1, Mpc1, Mrfap1, Mrpl17, Mrpl53, Msmo1, Mtarc2, Mtmr6,
Myh9, Ndel1, Ndfip1, Ndrg1, Ndufb10, Ndufs7, Ndufv2, Nedd4, Nek7, Nherf1, Nipsnap1, Nit2, Nme2, Nnt, Npm1, Nrep, Nudt4, P4hb, Pcbp1, Pck1, Pdia3, Pdzk1ip1, Pgam1, Pgk1, Pgrmc1,
Phb2, Pi4ka, Plau, Plcg1, Plekhb2, Plpbp, Plpp3, Pnrc1, Pnrc2, Pole4, Ppfibp1, Ppp1cb, Ppp1cc, Ppp2ca, Ppp2r1b, Prdx1, Prp2, Psma1, Psma2, Psmd2, Ptcd3, Ptger3, Pttg1ip, Pyroxd2, Rab11b,
Rab29, Rab5if, Rack1, Raly, Rb1, Rbm39, Rbp1, Rfk, RGD1565157, RGD1565889, Rida, Rmnd5a, Rnasek, Rnf5, Rpl10, Rpl23, Rpl6, Rps10, Rpsa, Rraga, Samm50, Sccpdh, Scoc, Sdcbp, Sdhd,
Selenof, Selenop, Serp1, Skap2, Slc25a3, Slc27a2, Slc30a9, Slc31a2, Slc3a1, Slc3a2, Slco1a1, Slco2b1, Smpd1, Snrnp27, Snx3, Snx6, Sod1, Sod2, Sostdc1, Spcs3, Spp1, Spp2, Sptbn1, Srsf11, Srsf5,
Sub1, Suclg1, Sult1c2a, Tagln2, Tardbp, Tceal9, Tfrc, Thap4, Thnsl2, Timm23, Tle2, Tmbim6, Tmed2, Tmem14c, Tmpo, Tnni3, Tpm4, Tpt1, Tram1, Trappc6a, Trir, Tspan12, Tspan3, Txnip, Uba2,
Ufsp2, Ugdh, Umod, Upb1, Uqcrc2, Use1, Uso1, Vdac2, Vps29, Wls, Zfp330, Zfp36l1, Zfp36l2
